Genes Down-Regulated In Bna4 Suppressor Deletion In Htt103Q Yeasts Vs Control Htt25Q Strain GSE18644
Mus musculus, Enrichr library HDSigDB Mouse 2021

Study: GSE18644
Set type: gene signatures collected for Huntington's disease research
Resource: https://www.hdinhd.org/

Genes (1144):
Aadat, Aars2, Aass, Abat, Abcb10, Abcb7, Abcc1, Abcc12, Abcc2, Abcc3, Abcc5, Abcc6, Abcd1, Abcd2, Abhd1, Abhd11, Abhd3, Acbd7, Acer3, Aco2, Acp1, Acsf3, Acsl1, Acsl5, Acss1,
Acss2, Actr1a, Actr1b, Actr8, Adck2, Afg1l, Afg3l2, Agl, Agpat3, Agxt, Aimp1, Ak2, Ak3, Ak4, Ak6, Akr1b7, Aldh18a1, Aldh1a2, Aldh1a3, Aldh1a7, Aldh1b1, Aldh2, Aldh3a1, Aldh3a2, Aldh3b1,
Aldh3b2, Aldh4a1, Alg14, Alg3, Ammecr1, Ammecr1l, Ampd1, Ampd2, Ampd3, Anapc11, Anapc5, Ap1b1, Ap1m1, Ap1m2, Ap2a1, Ap2a2, Ap2m1, Ap2s1, Ap3d1, Apip, Aprt, Arf6, Arg1, Arg2, Arhgdia,
Arhgdib, Arhgdig, Arl1, Arl2, Arpc1a, Arpc1b, Arpc2, Arpc4, Arpc5, Arpc5l, Asns, Atad2, Atad2b, Atg2b, Atg9a, Atg9b, Atic, Atox1, Atp10a, Atp10d, Atp13a1, Atp13a2, Atp13a3, Atp2b2, Atp2b4,
Atp2c1, Atp2c2, Atp6v0a1, Atp6v0a2, Atp6v0a4, Atp6v0c, Atp6v1b1, Atp6v1b2, Atp6v1g1, Atp6v1g3, Atp7a, Atp7b, Atp9a, Atp9b, Atr, Atxn10, Aurka, Aurkb, Aurkc, Bcap31, Bcs1l, Bdp1, Becn1, Becn2, Blm,
Blmh, Bmp2k, Bola2, Bola3, Btaf1, Bub1, Bub1b, Bud13, Cab39, Cab39l, Cacna1b, Calr, Canx, Capza1, Capza2, Capza3, Carnmt1, Cat, Cct3, Cdc14a, Cdc14b, Cdc37, Cdc37l1, Cdc45, Cdc50a,
Cdc50b, Cdc5lrt1, Cdc7, Cdk12, Cdk18, Cdk2, Cdk5, Cdk7, Cds1, Cds2, Cenpe, Cept1, Cfdp1, Chac1, Chac2, Chaf1b, Chchd10, Chchd2, Chchd4, Chd1, Chd2, Chek2, Chka, Chkb, Chmp1b,
Chmp2a, Chmp3, Chmp5, Chmp6, Chpt1, Chtf18, Clgn, Clint1, Cln3, Cltc, Cluh, Cmbl, Cnn2, Cnot1, Cnot2, Cnot3, Cnot6, Cnot6l, Cnot9, Coa4, Cog3, Copa, Copb2, Copg1, Copg2,
Copz1, Copz2, Coq2, Coq7, Coq8a, Coq8b, Cox17, Cox5a, Cox5b, Cox6a1, Cox6a2, Cox6b1, Cox6b2, Cpsf2, Cpsf3, Cpsf4, Crcp, Crls1, Cry2, Csnk2b, Ctdp1, Ctdsp1, Ctdsp2, Ctdspl, Ctns,
Ctps2, Ctr9, Ctsa, Cul1, Cux1, Cwc22rt1, Cwh43, Cyb5b, Cyb5r2, Cycs, D2hgdh, Dad1, Dbi, Dbnl, Dcaf7, Dcp2, Dcps, Ddi1, Ddi2, Ddx11, Ddx3x, Ddx3y, Ddx47, Derl1, Dhrs11,
Dhx16, Dhx57, Dhx8, Dip2a, Dip2b, Dip2c, Dna2, Dnajb1, Dnajc21, Dnm1l, Dnpep, Dock1, Dop1a, Dot1l, Dpp10, Dpp4, Dpp6, Drap1, Dscc1, Dync1h1, Dynll1, Dynll2, Ears2, Ecpas, Edf1,
Eef1a2, Efl1, Eif2a, Eif2ak4, Eif2b5, Eif3a, Eif3b, Eif4e, Eif4e1b, Eif5, Eif6, Elac2, Eloc, Elp2, Emc1, Emc3, Eno1b, Eno2, Eno3, Enpp1, Enpp2, Enpp3, Enpp4, Enpp5, Enpp6,
Epn2, Ercc2, Ercc4, Ercc5, Ercc8, Ermp1, Ern2, Espl1, Evi5l, Exo1, Exoc1, Exoc2, Exoc4, Exoc6, Exoc6b, Exoc8, Exosc4, Fap, Farsa, Fbxl20, Fdps, Fdxr, Fggy, Fig4, Fign,
Fignl1, Fignl2, Fkbp1a, Fkbp1b, Fnbp1, Fnbp1l, Fnta, Folh1, Fpgs, Fry, Fryl, Ganab, Ganc, Gapdhrt2, Gapdhs, Gbf1, Gck, Gcn1, Gda, Gfer, Gfm1, Gga2, Ggt1, Ggt5, Ggt7,
Gk2, Glrx2, Glrx5, Gmfb, Gmfg, Gmip, Gna11, Gna12, Gna13, Gna14, Gna15, Gnai2, Gnal, Gnao1, Gnaq, Gnpnat1, Gosr1, Gpcpd1, Gpd1, Gpd1l, Gpx4, Gpx7, Gpx8, Gramd1a, Gramd1b,
Gramd1c, Grhpr, Grpel1, Grpel2, Grtp1, Gsr, Gss, Gtf2e1, Gtf2h4, Gtf3c3, Gtf3c5, Gtpbp3, Guf1, Guk1, Gykl1, Gys1, Gys2, H2az1, H2az2, Haao, Hacl1, Hagh, Haghl, Hao1, Hao2,
Hddc2, Hells, Hemk1, Hikeshi, Hip1, Hip1r, Hipk2, Hipk3, Hira, Hk1, Hlcs, Hmces, Hmgcr, Hscb, Hsd17b12, Hsd17b3, Hsp90aa1, Hsp90ab1, Hspa1a, Hspa1b, Hspa1l, Hspa2, Hspa4, Hspa4l, Hspa8,
Hspa9, Hspd1, Hspe1-rs1, Hsph1, Htatsf1, Iah1, Iars2, Iba57, Ide, Idh1, Idh2, Idh3a, Idnk, Ighmbp2, Immp1l, Immp2l, Impa1, Impa2, Ing3, Ino80, Ino80c, Ipo11, Ipo4, Ipo5, Ipo7,
Ipo8, Iqgap1, Iqgap2, Iqgap3, Isca2, Isyna1, Iws1, Kat5, Kdm5b, Kif11, Kifc5b, Klhdc4, Kmo, Kpnb1, Kynu, Lars2, Lclat1, Ldah, Ldhd, Lig1, Lig4, Lipt1, Lipt2, Lonp1, Lpgat1,
Lsm1, Lsm12, Lsm2, Lsm3, Lsm8, Ltn1, Luc7l, Luc7l2, Lyrm4, Mad2l1, Man2c1, Map2k5, Mapk1, Mapk3, Mapk7, Mapre1, Mapre2, Mapre3, Marchf6, Mat1a, Mat2a, Mccc1, Mcm2, Mcm3, Mcm4,
Mcm6, Mcm7, Mdp1, Mecr, Med14, Med21, Med31, Med7, Metap1, Metap2, Mettl14, Micos10, Minpp1, Mios, Mipep, Mms19, Mnat1, Mogs, Mon1a, Mon1b, Mon2, Mpv17, Mrpl11, Mrpl12, Mrpl13,
Mrpl32, Mrpl34, Mrpl36, Mrpl4, Mrps12, Mrps14, Mrps16, Msh2, Msh3, Msh6, Msrb3, Mtg1, Mtg2, Mtif2, Mto1, Mtor, Mtrex, Mtrf1, Mtrf1l, Mybbp1a, Myh1, Myh10, Myh11, Myh13, Myh14,
Myh15, Myh2, Myh3, Myh4, Myh6, Myh7, Myh7b, Myh8, Myh9, Myl1, Myl3, Myl4, Myl6, Myl6b, Myo1e, Myo1f, Myo5a, Myo5b, Myo5c, Naa20, Naalad2, Naaladl1, Naaladl2, Nalcn, Napepld,
Nars2, Nat10, Naxd, Naxe, Ncapd2, Ncapg, Ncbp1, Ncbp2, Ndc80, Nedd4l, Nek2, Nfs1, Nfyb, Ngly1, Nipbl, Nit1, Nit2, Nme1, Nme2, Nme3, Nme4, Nol6, Npc1, Npc1l1, Npepps,
Nploc4, Nprl2, Nprl3, Nsdhl, Ntmt1, Nuf2, Nup155, Nup98, Nutf2, Nxf1, Nxf3, Nxf7, Oat, Ogdh, Ogdhl, Ola1, Oplah, Orc4, Orc5, Osbpl5, Osbpl6, Osbpl7, Osbpl8, Ovca2, Pafah1b1,
Pak1, Pak2, Pak3, Pan2, Parl, Pask, Pbdc1, Pbp2, Pcbp3, Pcna, Pdcd5, Pdcd6ip, Pdpk1, Pex1, Pex10, Pex11a, Pex11b, Pex13, Pex5, Pex5l, Pex6, Pfkfb1, Pfkfb2, Pfkfb3, Pfkfb4,
Pfkl, Pfkm, Pfkp, Pgap1, Pgghg, Pgls, Pgm1, Pgm2, Pgm2l1, Pgm5, Pgrmc1, Pgrmc2, Pi4k2a, Pi4k2b, Pi4ka, Pi4kb, Pias4, Pif1, Piga, Pigb, Pign, Pigo, Pigq, Pigu, Pigz,
Pik3c3, Pik3r4, Pikfyve, Pip4k2c, Pip5k1a, Pisd, Pitrm1, Plk1, Plk2, Plpbp, Plpp4, Plpp5, Plrg1, Pmpca, Pms2, Pnkd, Pnp, Pnpla6, Pnpla7, Pnpo, Pola1, Pola2, Polg, Polh, Polr1b,
Polr2a, Polr2b, Polr2d, Polr2j, Polr2l, Polr3b, Polr3k, Polrmt, Pomp, Pop1, Pop4, Ppan, Ppcdc, Ppif, Ppip5k1, Ppip5k2, Ppp2ca, Ppp2cb, Ppp2r1a, Ppp2r1b, Ppp2r2a, Ppp2r2b, Ppp2r2c, Ppp2r2d, Ppp2r5b,
Ppp2r5c, Ppp2r5d, Ppp2r5e, Ppp3ca, Ppp3cb, Ppp3cc, Ppp5c, Ppp6r2, Ppp6r3, Pptc7, Prc1, Prdx1, Prdx2, Prdx6, Prelid3a, Prelid3b, Prkaa1, Prkaa2, Prkab1, Prkab2, Prkaca, Prkacb, Prkag1, Prkag2, Prkag3,
Prkar1b, Prkar2a, Prkar2b, Prkce, Prmt5, Prpf3, Prpf31, Prpf4, Prpf8, Prune1, Psma2, Psma3, Psma4, Psmb2, Psmb3, Psmc1, Psmc4, Psmc6, Psmd4, Psmd6, Psmd7, Psme4, Psph, Ptgr1, Ptgr2,
Ptpa, Ptrh2, Pycr1, Pycr2, Pygb, Pygl, Pygm, Rab11a, Rab11b, Rab13, Rab1a, Rab8a, Rab8b, Rabac1, Rabgap1, Rabggtb, Rad50, Rad51, Rad54b, Rad54l, Ranbp3, Ranbp6, Rangrf, Rbbp4, Rbbp7,
Rbmx2, Rbsn, Rcc1, Rfc1, Rfc2, Rfc5, Rgn, Rhoa, Rhob, Rhoc, Rhot1, Rhot2, Rictor, Riok2, Rmnd1, Rnf14, Rngtt, Romo1, Rpa1, Rpl10a, Rpl12, Rpl14, Rpl15, Rpl17, Rpl18,
Rpl22, Rpl22l1, Rpl23a, Rpl24, Rpl26, Rpl27, Rpl27a, Rpl29, Rpl30, Rpl32, Rpl35a, Rpl35rt, Rpl36, Rpl36a, Rpl36al, Rpl37a, Rpl39, Rpl39l, Rpl4, Rpl7, Rpl7l1, Rpl9, Rpp30, Rprd1a, Rprd1b,
Rps10, Rps14, Rps15, Rps15a, Rps16, Rps21, Rps25, Rps26, Rps28, Rps6, Rps6kb2, Rps7, Rps9, Rptor, Rpusd2, Rrm1, Ruvbl1, Rwdd1, Sae1, Sars2, Scfd1, Scyl1, Sdha, Sdhaf2, Sdhaf3,
Sec14l5, Sec23a, Sec23b, Sec24a, Sec24b, Sec24c, Sec24d, Sec31a, Sec31b, Sec61g, Seh1l, Sel1l, Sel1l2, Selenoi, Selenoo, Septin4, Serf2, Sergef, Sf3b2, Sf3b3, Sft2d3, Sgk2, Sgpl1, Sh3yl1, Sil1,
Sin3a, Sin3b, Sirt1, Skp1, Slc12a9, Slc15a1, Slc15a4, Slc25a12, Slc25a26, Slc25a3, Slc25a39, Slc25a40, Slc25a5, Slc2a1, Slc2a13, Slc2a3, Slc30a7, Slc33a1, Slc38a11, Slc39a13, Slc39a7, Slc47a1, Slc8b1, Slc9a6, Slc9a9,
Smarca1, Smarca2, Smarca4, Smarca5, Smarcad1, Smarcd2, Smc1a, Smc1b, Smc3, Smc5, Smpdl3b, Snap91, Snip1, Snrpd1, Snrpd3, Snrpe, Snrpf, Snrpg, Snx1, Snx12, Snx2, Snx25, Snx3, Sod1, Sod2,
Sord, Sorl1, Sort1, Sphk1, Sphk2, Spo11, Srpk1, Srpk2, Srpk3, Srxn1, Ssrp1, Ssu72, Stag3, Stam, Stam2, Stk24, Stk38, Stk38l, Strip1, Stt3a, Stt3b, Stx12, Stx16, Stx18, Stx7,
Stxbp5l, Suclg1, Surf1, Synj1, Synj2, Taco1, Taf1, Taf10, Taf13, Taf2, Taf5, Taf5l, Taf7, Taf9, Taf9b, Tagln2, Taldo1, Tango2, Tarbp1, Tbca, Tbcb, Tbl1x, Tbl1xr1, Tcirg1, Tdp1,
Tead3, Tecr, Tecrl, Telo2, Thada, Thnsl2, Thumpd1, Timeless, Timm10, Timm8b, Timm9, Tkfc, Tldc2, Tma7, Tmco4, Tmed4, Tmed9, Tmem115, Tmem184c, Tmem87a, Tmem87b, Tmf1, Tnpo3, Tomm20, Tomm20l,
Top3a, Tpi1, Tpk1, Tprkb, Tpt1, Trappc10, Trappc2b, Treh, Triap1, Trip10, Trip12, Trit1, Trmt10a, Trmt10b, Trmt112, Trmt5, Trmu, Trrap, Tsg101, Ttc27, Ttc39a, Ttc39c, Tti1, Tuba1a, Tuba1b,
Tuba1c, Tuba4a, Tuba8, Tubg1, Tubg2, Tubgcp2, Tubgcp3, Tufm, Tvp23a, Tvp23b, Twf1, Twf2, Txnl4a, Uap1, Uap1l1, Uba52, Ubb, Ubc, Ube2d1, Ube2g2, Ube2h, Ube2m, Ube2n, Ube2v2, Ube3c,
Ubqln4, Ubqlnl, Ubr1, Ubr2, Uchl1, Uchl3, Ufd1, Uggt1, Uggt2, Ulk1, Ulk2, Upf2, Uprt, Uqcr10, Uqcrfs1, Uso1, Usp12, Usp14, Usp46, Usp7, Vapa, Vapb, Vars2, Vbp1, Vps11,
Vps13a, Vps13c, Vps18, Vps25, Vps28, Vps29, Vps33a, Vps33b, Vps39, Vps45, Vps4a, Vps4b, Vps54, Vps72, Vti1a, Vti1b, Wdhd1, Wdr1, Wdr24, Wdr33, Wdr44, Wdr48, Wdr59, Wdr6, Wdr89,
Wipi1, Wipi2, Wrnip1, Xpc, Xpnpep1, Xpnpep2, Xpo1, Xrn1, Xylb, Yeats4, Yipf1, Yipf6, Yjefn3, Yju2, Ykt6, Yme1l1, Zc3h15, Zdhhc13, Zdhhc17
